# BRD-A89441445

Organism: Homo sapiens
Source: Harmonizome dataset LINCS L1000 CMAP Chemical Perturbation Consensus Signatures
Set type: small molecule perturbation
Association: gene-small molecule associations by differential expression of gene following small molecule perturbation
Measurement: gene expression by L1000 assay

Increased expression (207):
TMEM50A, NARF, COX4I1, VAMP1, SARAF, MARCHF2, SEPTIN6, CHCHD7, RIMS3, SLC46A3, RAD9A, CAND2, MARK4, NOSIP, ATP6V0E2, AKR1A1, WIPI2, PEBP1, ACOT7, PLAG1, HDAC1, PRPH, BLCAP, ARHGAP33, VAMP3,
RAB4B, NSF, C2CD2L, HECTD3, PLA2G15, TARDBP, RRAGC, PRDM2, FAM53C, NRDC, KIF1B, RALGPS1, SPINK4, DKFZP586I1420, NDUFB11, KLHL24, COX6B1, ATP6V0E1, IDH1, ANKZF1, ATP5IF1, DUSP8, CDIPT, PCK1, FASTKD5,
KATNB1, YIPF1, FDFT1, DCXR, TRPM4, CTSA, LIN37, DCTN2, CORO1B, MKNK1, PINK1, PLEKHM1, RNF103, SPSB3, RADX, GNAI2, ATP5F1B, CDK19, ZDHHC3, BSCL2, NEU1, PPP1CC, SPAG5, ASAH1, CDK11A,
TTC39A, ATP6AP1, C1orf115, KDM3A, CSPG5, PSMD3, IP6K2, NDRG4, CALCOCO1, TAX1BP1, RPS6KA1, RABAC1, TMEM183A, WDR47, TXNIP, TMEM9B, PGRMC1, ATP6V0C, NDUFV1, RAP1GAP, PLEKHB2, TSPAN7, SLC9A6, CCNT1, TDRD7,
VPS8, ORC1, THRA, WDR37, RSRP1, ABHD4, TM7SF2, FOXO4, GSDMB, ICMT, ZFC3H1, SMPD1, CPNE3, RALA, SPRING1, GRN, EIF4EBP2, RBM42, PRR13, OSR2, LGALS4, ATG9A, HAGH, ATP6V0A1, PLCL2,
PPP1R7, DNAJC8, H2BC21, EIF4A3, RAB3A, PDE6D, GPX4, APMAP, OSBP, GLG1, PPP1R14D, MKNK2, HDAC5, TMBIM6, OTUD3, USP9X, SDHAP1, OPTN, RPS6KA2, NADSYN1, TRIM36, HACD2, PTPN1, CYTH1, DPYSL4,
SAP30L, WRAP73, PRR5L, MKRN1, MEG3, TERF2IP, RTN3, CAMTA1, SDF2, CEACAM7, CDKN1C, TNKS, OAZ2, GPRASP1, OAZ1, MICU1, FADS3, SIRT7, CD72, PINLYP, HBP1, CDC25C, ESYT1, TRAFD1, CCNA1,
ACO2, TOR1B, TSHB, LIN7B, SYT11, GLA, CREG1, PRUNE2, MTMR14, ACAA1, SLC6A8, WIPF2, TBPL1, GALNS, AAMDC, SLC9A1, HOXC6, TUBB4A, ELAVL4, MAP1LC3B, VSIG10, KCTD2, ANAPC5, ITM2A, ATG2A,
POR, NAGA, MYL6, TMEM255A, CDC34, CTSW, XK

Decreased expression (195):
FHL2, MYC, NOC3L, ZNHIT6, TSR1, PUM3, UCK2, GPR87, EPHA2, STAMBP, PTPN12, WDR3, KRT5, SRSF7, SFN, ABCE1, DKK1, TTC27, WDR12, TWNK, RRP15, NOL6, ELK3, TACSTD2, GRWD1,
WDR43, CYREN, NOP16, S100A2, VRK2, PPP4R1, HES1, BICC1, TMEM185B, RRS1, DKK4, PHLDA1, SRP72, LIF, GNL3, ALDH3A1, UTP25, IGFBP4, DKC1, BYSL, PLAU, URB1, SMYD5, EWSR1, NEDD4,
FANCL, SNRPD1, NAT10, PDGFC, MTMR2, CYP24A1, IBTK, PXDC1, PPRC1, WSCD2, POLR1E, BRIX1, MAP4K5, HAS2, MRPL24, U2SURP, EIF3J, FOSL1, DIMT1, PAK1IP1, WIPF1, GTPBP4, PNO1, MUC1, NPM3,
KRT6B, SNRPE, CCN2, IL27RA, UMPS, CTPS1, CTNNA3, BHLHE40, NOP14, SPATS2L, GPN1, FEZ2, CST2, SPRR3, NEMF, SINHCAF, MTPAP, EHBP1, LBR, ZNF239, GTF3C2, SMAD3, DDX47, IGF1R, ADSS2,
PFAS, WDR74, SERBP1, TIMM9, MAK16, GEMIN6, ZNF33B, SPRR1B, ARF6, CST4, NOLC1, COA4, EEF1E1, DARS1, DAB1, SNAPC5, KRT6A, SRSF3, FAM86B1, MRPL3, MRTO4, PRKD3, DDX31, TNFRSF12A, TMEM156,
ALDH1A3, MET, FAM216A, RRP7A, METTL1, NLE1, SDC4, STATH, NXN, KRT4, EYA2, UPK1B, TAF9, GCFC2, GABRP, GJB3, DUSP5, TIMCC, CA6, POLR3D, POLR3E, CALML3, CST1, PALB2, SCEL,
SEC14L3, AIMP2, EEF2KMT, BAG2, MTIF2, AXL, FHL3, KPNB1, ATF1, SREK1, ADORA2B, SLC35F2, WWC1, FASTKD2, TMA16, JADE2, PKP1, RPL5, KRT37, MUS81, INPP1, TM4SF1, NCBP3, PRMT3, DNAAF2,
MRPL9, PUS7, ANXA1, PTRH2, SPDL1, LTBR, DGUOK, DCTD, SYDE1, MNAT1, GPRC5A, PPAN, ADAM8, IL21, SEH1L, POLE2, IL17A, ZNF141, ENTR1, GATA1
